GREB1
Homo sapiens, Harmonizome dataset CM4AI KOLF21J CRISPRi Gene Perturbation Atlas

Set type: gene perturbation
Association: gene-gene perturbation associations by differential expression of gene A following perturbation of gene B
Measurement: gene expression by RNA-seq

Increased expression (239):
COX7A1, RXFP1, CTRL, SCN2A, EGFL6, TRIM15, RUNDC3A, UNC13C, CYP4A11, SLC25A41, AIFM3, NPAP1, SLC5A2, ISM2, MEP1B, KLHL35, WEE2, NTRK1, TSSK3, INHBE, CD96, SPOCK2, FGF23, RSPO3, ADH1A,
C19orf38, IDUA, MUC22, TRPC5OS, SPAG6, UPP2, SLC10A4, ATAD3C, BLOC1S3, CNDP1, CAMK1G, GNRH1, SYCE3, PECAM1, TRIM73, SERF1B, ARHGEF15, ARSI, ABCG5, NLRP10, ZNF324B, CRIP1, F2, ACRBP, SAXO5,
CFAP65, MISP3, ELFN2, GBP6, TRPC7, KRT86, SPRR2A, ANO3, IQCF3, ACSL5, DERPC, TMEM275, SPMIP2, LOC107985101, NPIPA6, H3C13, H4C11, H2BC12L, ODAPH, MPIG6B, NTMT2, GK3, ASB4, IMPG2, ARMCX5-GPRASP2,
TLR3, CXCL14, COL6A6, THPO, NXPE2, IRF7, MAGEB1, LTBP2, C5orf58, TLE6, C1QL3, ARMS2, KCND1, ABCA9, ARL14EPL, SYT15, LTB, IL16, LRRC73, SAMD14, VCX3A, C9, ACTL8, PRSS50, ETNPPL,
ARR3, CRYBB3, QNG1, KRT222, CYP2A6, MAP3K19, JSRP1, CAMK2B, FAM177B, KLHL6, ZDHHC11B, MAMDC4, SERPIND1, NBPF8, CASS4, HP, APOH, CCL27, KCNK7, ZNF2, EFCAB9, LYG2, TAF7L, VWA3A, RBM20,
TPPP3, SCUBE3, LRRC3, SIGLEC10, ATP10B, UBXN10, MEPE, GDPGP1, FBXO15, ZGLP1, SPEF2, PRR35, LYL1, RRH, MROH8, HRCT1, ZCCHC12, KLK15, EGR2, MDGA1, KLK5, UTS2R, IL17REL, CLNK, MYOZ2,
RAB7B, TMEM215, ANGPTL3, USP17L2, KCTD4, SHBG, PF4V1, CLCA1, PPP1R3E, ZBED6, CELSR3, TMEM156, ZNF648, ZNF641, ZC2HC1B, OR51F2, C5AR1, NUTM2B, HIGD1C, ZNF396, GRM6, METTL21C, DBH, FAM43A, CRB3,
RAB28, ELOC, SYCE1L, SLC41A1, ELOVL7, ZNF234, MMADHC, EMC7, RNF13, UQCR11, AKR1B1, INPP4B, TENT5D, JMJD7, PTPRR, UBE2QL1, TPPP, AKAP5, TMC3, GOLGA6L10, SCAND3, PTGES3L, TLR5, CCDC120, ZNF624,
PCDHA4, FGF8, PON1, AP3S1, WWP1, MNS1, TMEM98, SPATA16, PLPPR4, GLIPR1L2, ATP2C2, KISS1R, NUSAP1, MAU2, PHPT1, PSMC1, FAM107B, PTGES3, DRAM1, OIP5, ALKBH1, RPS3A, MIMS1, PGK1, MZT2B,
APCDD1L, KRAS, EMC8, MLXIP, NHERF1, EDEM1, MEGF10-DT, SERHL2, GCSH, ARHGEF9, WDR19, FZR1, PGGHG, RAB20

Decreased expression (113):
XK, CALHM2, SCT, PCDHA6, HGD, DCDC2, CA10, TRDN, KIF25, TMEM127, CHRNB2, CFAP53, PDGFRL, POPDC3, ABCA10, JUN, KCNK10, CLEC4C, CD248, H2BC17, CALHM6, LRATD1, EEF1AKMT3, MELTF, BNC1,
PABPC1L2A, LY6G5B, MYT1, S1PR2, GAS1, CCDC73, KCNG2, RAB5C, TLE2, TMPRSS5, TRIM69, SCTR, JMJD4, SEC31B, LPAR6, ACTN2, IFT88, SLC5A6, PDE2A, E2F1, HRH2, MPDZ, TENT4A, THAP3, NDUFAF5,
UBXN7, TMEM35A, GCNA, BCHE, TMEM255B, CADM3, LCMT2, RNF208, APBB2, PABPC5, ALG10, ATF7, KLF11, ATG4C, MACROD1, APLP1, ZFYVE27, NRK, IL18, ELOVL6, PLAA, ANXA2, SCYL2, RNF166, KBTBD11,
KIF11, AUTS2, INTS6L, ARMC1, DHCR7, DR1, ERI1, CD82, ZBBX, SERPINF1, EXOC8, VAMP1, GNAZ, HDAC9, TAP2, KANK1, NAV2, ASMTL, THYN1, MED12L, ZC3H10, RYR3, ARHGAP31, IL1RAPL2, TEX14,
PHLPP1, FAM135A, NUS1, ATRN, ISCA2, BICD2, C14orf132, KANSL1, RBM27, DTWD1, CALCRL, PABIR3, FAF2
